Organism: Rattus norvegicus
Source: Enrichr library TG GATES 2020
Set type: genes differentially expressed in rat or human cells and tissues after a compound
Resource: https://toxico.nibiohn.go.jp/english/

Genes (928):
Abat, Abca8, Abca8a, Abcb1a, Abcc3, Abcc4, Abcc6, Abcc8, Abcg5, Abcg8, Abhd3, Abtb3, Acat2, Dap, Acbd4, Acot1, Acot2, Acot3, Acot4, Acot9, Acsf2, Acsl3, Actn1, Acvr1c, Acy3,
Acyp1, Adam22, Adarb1, Adcy4, Adgrf5, Adgrg2, Adgrv1, Adhfe1, Adora2b, Adsl, Afm, Agpat3, Agtpbp1, Agxt, Ahctf1, Aig1, Akr1b15, Akr1b7, Akr1c1, Akr1c3, Akr7a3, Aktip, Albfm1, Aldh18a1, Aldh1a1,
Aldh1a3, Aldh1l1, Aldh1l2, Aldoa, Alg14, Alx1, AMD2, Amn1, Angptl3, Ano6, Anxa2, Anxa5, Anxa7, Ap1s2, Ap3s1, Apela, Aplp1, Apoc2, Apon, App, Appl1, Arf4, Arhgap11a, Arhgdia, Arhgef2,
Arl11, Arl4a, Arl6, Armcx3, Arpc1b, Arpc5l, Arpp19, Arsb, Asah1, Asb5, Asf1a, Asns, Aspg, Aspn, Atf3, Atoh8, Atp2b2, Atp5if1, Atp6v1d, Atp8a1, Atrn, Atxn1l, Aurkb, Awat1, B3galnt1,
B4galt6, Banf1, Basp1, Bbox1, Bbs2, Bcar3, Bcat2, BCL2A1A, Bcl3, Bdp1, Bgn, Bhlha15, Bhlhe41, Bmf, Bola2, Bri3bp, Bspry, Btg3, Bud23, C10h17orf58, Ca3, Ca5a, Cacna1f, Calu, Camk2d,
Cant1, Capg, Capn2, Card19, Casp4, Cav2, Cavin3, Ccdc167, Ccdc34, Ccdc77, Ccl21, Ccl26, Ccna2, Ccnb1, Ccnd1, Ccng1, Cd276, Cd300a, Cd300c2, Cd320, Cd44, Cd46, Cd53, Cd68, Cd74,
Cd83, Cd9, Cdc73, Cdh17, Cdipt, Cdkl2, Cds1, Cdt1, Ceacam1, Cebpd, Cela1, Cenpw, Cep295, Cep41, Cep76, Ces1c, Ces1d, Ces1e, Cgref1, Chchd5, Chchd6, Chek1, Chka, Chpf, Chsy1,
Ciao2b, Cinp, Cited2, Ckap4, Clasp1, Clcn3, Clec12a, Clec4a3, Clec7a, Cltb, Clybl, Cmas, Cmya5, Cnih4, Cnn3, Cnnm2, Cnpl, Cnppd1, Coa3, Col1a1, Col1a2, Col3a1, Col4a1, Col5a2, Col6a2,
Colec12, Commd6, Comtd1, Copg1, Coq8a, Coro1a, Cotl1, Cox6a2, Cpq, Crat, Creb3, Crem, Csrp2, Ctps1, Ctsd, Ctsl, Cul2, Cxcl12, Cxcl16, Cxcl9, Cxcr4, Cyb561, Cybb, Cyfip2, Cygb,
Cyp17a1, Cyp2d4, Cyp2j3, Cyp2j4, Cyp2t1, Cyp4a1, Cyp4a3, Cyp4a8, Cyp4b1, Cyp8b1, Cystm1, Dab1, Dact2, Dad1, Dcn, Dctn1, Ddhd1, Ddhd2, Ddit3, Ddost, Ddx21, Dennd2d, Dhdds, Dhrs13, Dhrs7b,
Dmgdh, Dnajb5, Dnajc3, Dnase2b, Dnlz, Dok2, Dpagt1, Dph3, Dpp7, Dpt, Dpys, Dram1, Drgx, Dusp6, Dut, DYNLT1A, Ech1, Eci1, Edem2, Ednrb, Eef1b2, Eef1g, Eeig1, Efna1, Egr2,
Lbp, Eif2b3, Eif2d, Eif3m, Elapor1, Elovl1, Emp1, Emp3, Enc1, Enpp3, Entpd5, Epcam, Ephb6, Ergic2, Erlec1, Ero1b, Ethe1, Evi2a, Ezr, F12, Faap20, Fabp2, Fabp4, Fads1, Fads3,
Fahd2a, Fam174c, Fam180a, Fam3c, Fastk, Fat1, Fbn1, Fermt3, Fgfr2, Fgl1, Fgl2, Fhl2, Filip1l, Fkbp11, Flna, Flvcr2, Fn3k, Fntb, Foxh1, Frzb, Ftcd, Fxyd2, Fxyd5, Fzr1, Gadd45a,
Gars1, Gas5, Gask1b, Gca, Gclm, Gde1, Get1, Gldc, Glipr1, Glrx2, Glrx3, Glt8d1, Glyat, Glyatl2, GM10698, GM11575, GM13377, GM50478, GM9833, Gnai3, Gnb1, Gne, Gngt2, Gnmt, Gnpda1,
Gorab, Gosr2, Gpd2, Gpld1, Gpm6a, Gpnmb, Gpt2, Gpx2, Gpx3, Gramd2b, Grb10, Gria3, Gsta3, Gstm3, Gstm7, Gstp3, Gtf3c3, Gtpbp2, Gucy1b2, Gucy2c, Guk1, Gzma, H6pd, Hadhb, Hars1,
Hebp1, Hes6, Hey1, Hfe, Hgfac, Hid1, Hm13, Hmgn3, Hmmr, Hopx, Hsd11b2, Hsd17b13, Hsdl2, Hspb1, Hspb8, Htatip2, Hycc2, Iars1, Ica1, Ier2, Ifi27l2a, Ifrd1, Ift25, Igf2bp3, Igf2r,
Igfals, Igfbp1, Igfbp2, Igfbp7, Igsf10, Igsf23, Ikbip, Il23a, Il2rg, Il33, Ildr2, Impdh2, Inhba, Inhbc, Inhbe, Inmt, Ino80d, Ipo11, Ipo4, Ipo5, Irak1, Irak3, Isg15, Isyna1, Itga6,
Itgax, Itgb1, Itgb1bp1, Jam2, Jchain, Josd2, Jpt1, Rerg, Kcnj8, Kdelr3, Kif11, Kif16b, Kif20b, Kif22, Kifc3, Klc1, Klf11, Klf4, Klf6, Klhl25, Klrg1, Kmo, Kmt5a, Kng2, Knstrn,
Krt87, Krtcap2, Laptm5, Lbhd2, Lcn2, Lcp1, Cdk1, Lect2, Lepr, Lgals2, Lgals3, Lgalsl, Lgmn, LILRB4A, Lipc, Lmna, LOC100910237, LOC100911946, LOC100912002, LOC100912041, LOC102546784, LOC102547700, LOC102548374, LOC102549203, LOC102549726,
LOC102550606, LOC102552343, LOC102552369, LOC102555635, LOC134484068, LOC500013, Lox, Loxl1, Lpl, Lrg1, Lrp5, Lrpap1, Lrrc51, Lrrc59, Lrrfip1, Lsm8, Ltbp1, Ltc4s, Lyrm9, Lysmd2, Macrod1, Mad2l1, Mad2l2, Magee1, Man1b1,
Manba, Maob, Map1lc3a, Map2k1, Map4k4, Mapk9, Marveld1, Mcee, MCHM2, Mcm6, Mdh1, Mdm2, Me1, Me3, Mesd, Mest, Metrnl, Mgat4b, Mgp, Mgst3, Mir1199, Mki67, Mlc1, Mlec, Mmd2,
Mme, Mmp12, Mmp2, Mpdz, Mpzl2, Mro, Mt2, Mtmr7, Mup4l1, Mvp, Myadm, Mybl1, Myc, Myh10, Myl12a, Myo1c, Myo5a, Myo5b, Myof, N4bp2, Nap1l1, Naprt, Ncdn, Nceh1, Ndc1,
Ndrg1, Ndrg2, Nectin2, Net1, Neurl3, Nfkb2, Nfu1, Nherf2, Nim1k, Nipal2, Nme2, Nnmt, Noct, Nol3, Nomo1, Nox4, Npdc1, Nqo1, Nr3c1, Nrep, Nrg1, Nucb2, Nucleolin, Nup210, Nupr1,
Nusap1, Nxt1, Oasl2, Obp3, Odc1, Ost4, Ostn, Otc, Otub2, Otulinl, P2ry1, Pabpc1l2a, Pabpc4, Paox, Papss1, Parp6, Pbdc1, Pbk, Pbsn, Pcid2, Pck2, Pcna, Pcolce, Pcsk6, Pcsk9,
Pctp, Pdcl3, Pde6d, Pdgfa, Pdlim1, Pea15, Pfdn1, Pfkp, Phgdh, Phtf2, Pik3c3, Pik3r1, Pkib, Pla1a, Pla2g12a, Pla2g15, Plbd2, Plcxd2, Pld3, Plin2, Plin3, Plpp5, Plscr1, Plxna2, Pmm1,
Pno1, Polg2, Polr3g, Poteml2, Ppara, Ppard, Ppil3, Ppl, Ppp1r15a, Ppp1r3b, Ppp2ca, Ppp2r1b, Prcd, Prlr, Prnp, Prodh1, Prss32, PRSS43, Psat1, Psca, Psma7, Psmg4, Pter, Ptprc, Ptprd,
Ptprf, Ptprm, Ptpro, Ptprs, Ptrh1, Ptrh2, Pvr, Pycr2, Qprt, R3hdm2, Rab30, Rab32, Rab3d, Rab40b, Rala, Ralgps2, Ramp1, Rangrf, Raph1, Rasa3, Rbl1, Rbms3, Rcbtb2, Rcc2, Rcn1,
Rdh5, Reep5, Reep6, Rexo2, Rfc4, RGD1559600, Rgs4, Rgs5, Rhbdf1, Rhbdf2, Rhob, Riok3, Rnd1, Rnf11l2, Rnf144b, Rnf170, Robo2, Rpl11, Rpl12, Rpl14, Rpl23a, Rplp0, Rps24, RPS4L, Rps5,
Rps6ka3, Rrp12, Rsad2, RT1-CE5, RT1-Da, RT1-Db1, RT1-S3, Rtn4rl1, S100a10, S100a11, S100a4, S1pr1, Sall1, Sanbr, Saraf, Sars1, Sat2, Saxo6, Scamp4, Scarb2, Scoc, Sdcbp, Sec11c, Sec61a1, Sec61b,
Selenom, Selenon, Selenos, Serf1, Serp1, Serpina11, Serpina4, Serpina7, Serpinb9, Serpinh1, Sestd1, Setd4, Sez6, Sh3bgr, Sh3bgrl2, Sh3bgrl3, Sh3bp4, Shb, Shc4, Shcbp1, Shf, Sigmar1, Siral2, Skida1, Slain2,
Slamf9, Slc13a3, Slc15a3, Slc16a10, Slc16a6, Slc18a1, Slc20a1, Slc20a2, Slc22a17, Slc22a5, Slc22a8, Slc25a24, Slc25a25, Slc25a39, Slc25a48, Slc30a10, Slc34a2, Slc35b1, Slc35b4, Slc35e3, Slc38a10, Slc39a11, Slc3a2, Slc45a3, Slc46a1,
Slc4a4, Slc66a3, Slc6a13, Slc6a9, Slc7a1, Slc9d1, Slco1a6, Slco2a1, Slco2b1, Smc2, Smoc1, Smtnl2, Snrpf, Snx10, Sox4, Sparc, Sparcl1, Spcs2, Spin2b, Spink1, Spns2, Spp1, Sqstm1, Srd5a1, Srd5a3,
Sri, Srp54a, Srxn1, Ssr1, Ssr2, Ssr3, Ssr4, Ssx2ip, St3gal1, St6gal1, St8sia1, Stac3, Stt3a, Sult1c2a, Sult1c3, Sync, Synpo, Tacc2, Tacc3, Tafa1, Tagln, Tagln2, Tardbp, Tax1bp3, Tceal9,
Tcfl5, Tcn2, TCPM1, Tdrp, Tent4a, Tent5a, Tent5c, Tfr2, Tfrc, Thnsl1, Tifa, Timm10b, Timp1, Tiparp, Tkfc, Tlcd3a, Tle1, Tm6sf1, Tm7sf2, Tma16, Tmbim7, Tmed3, Tmed9, Tmem120a, Tmem144,
TMEM167, Tmem184c, Tmem209, Tmem248, Tmem258, Tmem41a, Tmem43, Tmem62, Tmem79, Tmem86a, Tnfrsf11b, Tnfrsf12a, Tnfrsf21, Tomm5, Top2a, Tox3, Tpd52, Tppp, Trabd, Trib3, Trim36, Trim37, Trim47, Trim59, Trit1,
Trmt6, Tsc22d4, Tspan12, Tsx, Tubb5, Tubb6, Tusc3, Txndc5, Tyrobp, Uba5, Ubash3a, Ube2d1, Ube2t, Ube3al1, Ubxn8, Uck2, Uggt1, Ugp2, Ugt2b7, Umps, Uri1, Uroc1, Usp32, Usp9x, Utp6,
Vamp7, Vcl, Vegfb, Vill, Vim, Vldlr, Vmp1, Vnn1, Vwa8, Wars1, Wee1, Wnt4, Wsb2, Xpot, Yars2, Ywhag, Ywhaq-ps1, Zdhhc2, Zeb2, Zfand2a, Zfas1, Zfp36l2, Zfp395, Zfp664, Zpr1,
Zswim6, Zwilch, Zwint

Set: 28d CCL4
